# Cell-essential genes in MKL-1

Organism: Homo sapiens
Source: BioGRID ORCS
Library: Liu Human CRISPR Knockout Library (CRISPRn H1 H2, H1/H2) (CRISPRn, knockout, Cas9)
Format: Pool, negative selection
Genes scored: 18460
Analysis: MaGeCK
Hit criterion: Score.3 (FDR) < 0.05
Study: Cheng J (2017), PMID 29028833

MKL-1 cells are a Merkel cell carcinoma (MCC) cell line that contains integrated copies of Merkel cell polyomavirus DNA that express a truncated form of Large T antigen (LT) and an intact Small T antigen (ST)

Hits (481):
ATP6V0C, FNTA, ATP6V1B2, INTS9, WDR1, TSR2, HCFC1, INCENP, ELP3, ATP6V0D1, RPS15, AURKAIP1, LAS1L, MRPS30, CSTF1, GPKOW, GATB, QARS1, INTS1, GINS4, TTI2, PCBP1, RRS1, OGT, VPS16,
WARS1, WASHC1, GEMIN8, EXOSC4, NDUFA1, PREB, CYC1, GEMIN4, MCRS1, BRF2, POP7, NOC4L, ATP5F1D, WDR5, ERAL1, CDC45, ATP5F1B, TACC3, SEC22B, SMC1A, ISCA2, SNRPA, EIF2S3, POLR3H, ZNHIT2,
PSMA7, POU4F3, ACO2, DDX41, RBM17, RPA1, MRPL34, MRPS11, HUWE1, HINFP, MRPL53, EXOSC3, XPO5, RUVBL1, WDR82, RPL37A, EIF5, MRPS24, FARS2, HSD17B10, DICER1, BANF1, LSG1, TONSL, NDUFAB1,
SETD1A, GTF3C5, BCS1L, RUVBL2, GFER, VPS28, TANGO6, GMPPB, DHX33, FAM50A, MRPL57, NAA10, HARS1, PET117, IMP4, DHX37, RPS23, PRPF4, WDR25, SCAP, RBM19, POLE, NUDCD3, DTYMK, OSGEP,
NOP53, THOC5, MED7, HEATR3, MRPL23, POLR2I, NKAP, ARL2, TMEM258, CYCS, GPN2, IARS2, NDUFB10, CCT6A, FPGS, DCPS, CDCA5, PNPT1, TUBGCP6, WDR24, HAUS4, NDUFAF3, CHERP, HSCB, SKI,
SNAPC2, MTOR, MTHFD1, CIAO1, MRPL15, UPF1, TARS2, TRIM28, INTS11, CSTF2, MAT2A, HNRNPH1, COX6A1, MRPL3, CDK11B, SNRPE, MAD1L1, SLC7A6OS, GNL3L, PRPF6, PPAT, MRPL4, PUF60, TRMT112, UBA1,
CDAN1, CSE1L, COQ2, NDUFS2, PRPF38B, MRPS5, GPN1, ILF2, MCM6, CMTR1, TRAIP, SLC25A3, AARS2, NHP2, AURKB, SNRPC, RPN2, DDX56, RPL35A, NCBP2, NPLOC4, NAA25, THEMIS2, PSMD13, RAD51,
SF3B4, MIPEP, POLA2, SLC7A1, MRPS34, GFI1, UBE2M, CFL1, MRM2, PDE12, LARS2, DNMT1, ANLN, ATP6V1H, COQ4, HEATR1, RPS12, POLR2E, ZPR1, PRPF8, CAD, THOC3, PMPCA, POLR2C, OIP5,
CXXC1, USP17L21, METTL3, EIF6, TOMM40, LSM7, DDX3X, DNAJC11, NUBP1, MRPL17, POC1A, NSMCE3, UHRF1, NCAPD2, SGF29, GID8, PSMC4, CPSF1, TRPM7, KMT2D, IMPDH2, MCM5, SNRNP200, AARS1, MRPL32,
POLRMT, TBCD, EXOC5, ANAPC2, EP400, SRSF7, UXT, AATF, TAF5, SEC23B, INTS6, FNTB, LONP1, MRPL20, RPS2, DAP3, SDHA, ALYREF, TUFM, POLG2, COPS5, USP17L28, NLE1, POLR2B, RAN,
NDUFA3, EIF3C, NOB1, RPP21, RPL3, DCTN2, POLR3D, RPL32, CINP, NVL, FAU, EIF3A, ZC3H18, PDCD7, CSNK2B, CCNA2, PSMG3, GINS2, CCT7, COPS6, YRDC, AFG2A, RPUSD4, DDX1, EIF3CL,
CENPI, COA7, COX7B, SOX2, TP53RK, ZBTB17, DUX4, HAUS7, FAM157A, DLD, SRRM1, CDC16, TRAPPC1, ACTR1A, AFG2B, PRELID1, KRI1, SSRP1, RPS19BP1, NOL6, EIF3B, DOLK, GSE1, ALG1, VHL,
PSMD3, EXOSC6, SRF, ZNF407, MYBL2, MCMBP, AHCY, RPL37, PFAS, LHX3, MAD2L2, EIF3G, EIF3D, SNRNP35, EIF2B1, BRF1, VAC14, ALG2, SCGB1C1, CHAF1B, RFC3, USP17L15, TFB2M, CPSF4, ATP5ME,
MCM4, PRMT1, SSBP1, RPL11, NUMA1, GMPS, PCNA, SARS2, NOL9, FLII, YBEY, SF3B3, WDR77, PPP1CB, OPA1, NFS1, EXOC8, DDX11, CDIPT, GART, GET3, COP1, MED12, CLP1, DHX15,
MFN2, SF3A1, BCAS2, MARS1, MAU2, YJU2, RAE1, MED11, DDX51, EARS2, CHMP4B, CHD4, C1QBP, DOHH, PGK1, TXNL4A, PSMB6, FKBPL, U2AF2, RRP9, ABCE1, IMMT, CCNK, PFN1, SUPV3L1,
PRPF31, H2AC13, POLR1H, LSM3, PLK1, SRBD1, RTN4IP1, RTEL1, MRPL41, CPOX, MRPL28, RPL18A, TAF2, TTC1, RAD21, GTF2A1, WDR74, TPT1, POP1, VARS2, SHQ1, HAUS5, SNAPC4, ACTG1, GFM1,
ARID1A, TBC1D3, RPL13A, ESPL1, SSU72, SNRNP25, KIF4A, SAP18, URB1, ALDOA, INTS10, CENPA, NDUFB5, RRP12, CUL3, SUPT6H, RCL1, FDX2, RNF40, DENR, UFD1, RABL2A, MYCL, E4F1, POP5,
POP4, RPTOR, PSMB3, CFAP57, NDUFAF7, SAP130, CRLS1, ATRIP, VARS1, MMS22L, POLR1C, CARS1, TTI1, IBA57, RFC2, PPP2CA, THG1L, POLE2, NDC80, RPS5, PTPMT1, DHX38, VPS13D, RANGAP1, PABPC1,
CCT3, SIN3A, USP17L24, THAP1, LGALS9, DDX46, UQCRC1, UBA52, PRMT5, ZNF622, POLR3F, SDAD1, NCAPH, PSMB5, LIAS, NDUFA9, EXOSC8, DHX30, HDAC3, SLC25A28, GOLGA6L6, NDUFB11, VPS25, GDF2, RNF113A,
DHFR, POLD2, ERCC3, EEF2, TFIP11, EEF1A1

Cells: MKL-1 (Cancer Cell Line)
Setup: Timecourse, 1 Months
Phenotype: cell proliferation
